MCF7 QUERCETIN 100NM 24H
Homo sapiens, Enrichr library Sciplex Drug Perturbation Signatures 2025

Set type: genes differentially expressed after treatment with a drug or compound
Resource: https://jaspar.elixir.no/

Up-regulated or higher (499):
COMMD10, YWHAB, DENND4C, PAPSS2, NBEAL1, ATG14, DSTYK, USF3, PHTF2, ADGRG6, CYB5B, MCM7, DOP1B, LONRF2, XRN1, CLSTN1, UVRAG, F11R, STAG2, PDXK, EIF4G2, USP15, USP9X, IFT43, FOS,
HMCN1, HNRNPL, SLC27A4, BCL2L1, KIAA1217, LAMP2, POLR2A, HRNR, RPL18, RERE, HUWE1, NPAS3, RPL15, POLR3A, ZNF124, RBMX, CDC42BPB, SLC19A2, TMEM192, ARSD, CNOT8, DSCAM, B2M, H3-3B, LIMD1,
MAP7D3, SUSD6, HPCAL1, RALGAPA2, ADCY9, ABHD2, APPBP2, ACTN4, PRR11, ERRFI1, LDAH, BZW2, B4GALT1, SIL1, ATXN10, HECTD1, NT5DC3, VAPB, NPEPPS, SLC2A13, EIF3H, DSTN, MLEC, IER2, MAVS,
HERC4, ESCO1, WDPCP, SGMS1, CEPT1, SLC25A25, AP3B1, MPP2, POU2F1, ZMYND8, MTMR3, APBB2, CERCAM, RAP2C, IER3, ARFGEF2, NFE2L2, ATRNL1, SETBP1, MBTPS1, ERCC1, CRACDL, SPOPL, CLTB, NSD3,
APP, JAK1, TMSB10, ZNF14, MIDEAS, RAB30, RAD23B, YWHAZ, TMED10, AIG1, INTS2, CNNM4, ITGB4, TAB2, SMAD3, KLF6, EGR1, SYNGR2, XKR6, CMYA5, RPL30, VMP1, TPM4, PSMD5, TOB1,
LGALS3, PCM1, GNAS, ARSG, MED14, SNX29, IL13RA1, AHCYL2, TANK, VPS36, MPP7, COX5A, ITPKC, CTSD, PFKL, BMPR2, LRP1B, TUBB4B, SCFD1, NR2F2, MYO1E, TPI1, EXOC4, RPL35A, CDV3,
SHLD2, SPIRE1, DEPTOR, RPL37A, MESD, GNAI2, RPL3, SSBP2, DAND5, ATP5MC3, NECAB1, PRSS8, TMEM87B, DLG5, LRP8, PTK2, PUM1, DSPP, SCAF11, ARHGAP18, EPB41L5, ZKSCAN1, RPS16, ACTN1, RNF40,
CAMSAP2, LRPAP1, UBN2, SP3, GOLGA2, ZBTB43, NOC2L, ENOSF1, HHAT, EVL, HSPB1, RPL9, CAP1, RSPH3, MAN2A1, CUX1, GRID1, SUCO, GNGT1, CLDN3, CLOCK, MCFD2, TAC4, RPS20, ATOSA,
HLA-E, HSP90B1, CD81, SLC39A11, PXDN, RIPOR3, VGLL4, RPS5, SUFU, MPHOSPH8, NPAT, LAMP1, GREB1, SLX4IP, HOMER2, CLTA, TRERF1, BCL2, SIDT1, RPL6, ATRX, SMARCA5, DAAM1, SLCO3A1, UGCG,
HIVEP3, RPS14, PIGU, LIMK2, FAF2, EMP2, TTC3, ROCK1, BASP1, TMEM87A, SPIDR, JMY, USP6NL, PHLDA3, RAB10, ABCB9, NSUN4, PNPT1, LPGAT1, FBXL20, PPIB, ANXA3, BIRC6, DOK7, LRRFIP1,
LRPPRC, TMEM64, DHX9, TENT2, ATP5F1E, TIMP2, LARP1, MCUR1, PRKRIP1, MALRD1, TMEM165, IGSF1, ELP2, NRAS, ECE1, R3HDM2, CTNNA3, ERBB3, NCAM2, ANK3, RPS7, RPSA, COX8A, PARD6B, TASOR2,
PHTF1, PRDX5, PIP5K1A, MADD, BCLAF1, INPP5K, KCTD3, HSH2D, MYO5A, ZNRF1, TACC1, RPL28, SET, SNX3, COL4A5, SUMF1, MYH9, CTNNA1, FYCO1, BRI3BP, SCAMP1, SMARCA4, AZIN1, EIF2S1, PTTG1IP,
UBL3, TPT1, PFKFB3, RPLP0, PDLIM5, R3HCC1L, GPHRA, PURA, SYTL2, ZNF212, SKA2, HIPK2, LMBR1, THBS1, PICALM, CDC42BPA, POLR1D, CD63, PERP, TXNDC12, GALNT6, MLXIP, SEZ6L2, EIF2AK1, MAGED2,
FGF12, CADM1, MSI2, ENOX2, RABGAP1L, ZFP36L2, SSR4, DECR1, SYAP1, RPS15, LMAN2, MYO9A, ZC3H13, MTMR4, EIF3B, SFTPA2, TRIM56, GNB1, RPL8, PAWR, UBA52, GATAD2B, USP3, RNASE3, AKAP9,
MTREX, RAB3D, ROCK2, CWC27, MAP3K14, SFXN1, TFF1, CAND1, GART, ARMC9, SHISA9, CCDC6, HNRNPA3, SNX14, CSNK1A1, CENPB, ARL15, ENSA, RPS11, JMJD1C, TMBIM6, SLC31A1, NBPF19, EMCN, CLU,
XBP1, CELSR1, PDZD8, UBL4A, PRIM2, COX6C, PPFIA1, WAC, NPDC1, NCOR2, GPRC5A, WDR43, PCSK6, SEPTIN7, IRX3, PPM1D, METTL2A, LY6E, ALG3, MARCHF6, CDK12, PPDPF, P2RX4, LAPTM4B, ACVR2B,
DNAJC22, SERINC1, CYB561, POTEF, SEC61A1, PLEC, KRT10, GFRA1, PBX1, BTBD9, XRN2, RORA, TTC39C, PAFAH1B1, BOD1L1, ATP6AP1, SGCG, TTC1, ATXN7L3B, G3BP1, FLNA, MYDGF, TUFT1, PCMT1, EP300,
BSG, ZNF518A, STAM2, SLC39A6, IFI6, PDIA5, KDM6A, HNRNPD, UBE2H, MUC5B, KAT6B, SH3KBP1, MAST4, SRGAP2C, PCYOX1, RAD51C, MORC2, SLC9A1, METAP1D, EMB, GOLGB1, LCMT1, UBE2E2, CALR, RAB31,
PTPRA, ATP1B1, NEBL, NCOA2, ATAD2B, MTDH, BNIP3L, SAMD12, PPP1R12A, SPINT2, ELAPOR1, PTGES3, NPNT, RPRD1A, TRIM44, AK1, IQGAP1, SINHCAF, KCNK15, FERMT2, ZNF704, CST3, MACC1, SQLE, KDM5B,
ATG13, TMEM150C, HIVEP1, SLC24A3, APLP2, ECPAS, TM7SF2, RBM3, COX5B, KRT8, FOSL2, TAX1BP1, ATP1A4, TMEM178B, TMEM164, ITPRID2, HDGF, RPS15A, SCARB2, ADGRV1, PDPR, TRA2A, ZNRF3, CASK

Down-regulated or lower (500):
BLTP2, NHSL1, PHACTR4, TTLL10, STK38, NSMCE2, SIPA1L3, DCAF1, WWP1, PITPNB, TNKS, RAD23A, LPCAT1, PSD3, GPATCH2, CNOT2, AGO3, DNAJB1, MINDY2, UBALD1, LTB4R, SLF2, GATA3, PTBP2, SF3B3,
AARS1, MRTFA, HNRNPU, WBP11, AP4S1, MED12L, LARGE1, EP400, KDM4C, ILF3, PSMD12, HCFC1, TNRC18, UBAP2, SLC1A5, SFPQ, RTN3, TCF12, DPYD, VPS72, CCDC170, TCOF1, KCMF1, BCAS4, TTC27,
ZFHX3, CD276, SPDEF, ARID5B, FGF13, DPP8, GATAD2A, RNF24, INO80D, AP2A1, MAP3K4, ADAMTS19, PPM1E, ETV6, HSPA8, GPBP1, EIF4G3, ENO1, KRT19, UBC, DYNC1H1, TSEN2, FMN1, NCAPD2, FBXO42,
TPX2, CDC14A, TRRAP, UBE2Z, AGR2, VKORC1L1, ANP32B, ARPC2, CHEK2, FRYL, CCND1, DGKH, CBL, NMD3, BAZ1B, ZFAND3, PRKDC, TBL1XR1, TET2, RMDN1, TXLNG, KLHDC4, FOXN3, GPR137C, SAP130,
SCAF8, DDX56, PRICKLE2, ANKRD11, XPR1, PLCB1, LDLRAD4, PNISR, UACA, PUM3, CEP128, KNTC1, RPL23, USP37, KMT2A, TRIM28, DNAI4, SRP72, ATXN2, LRBA, HNRNPC, FCHSD2, CTBP2, CHD7, TAMM41,
CCDC47, DDX50, BICDL1, ZNF331, FUT8, DNMT3A, ARHGAP11B, PKM, PREX1, RPS24, TSEN54, IGF1R, ANKS1A, ABHD12, SPATS2, BDP1, CD46, CCNF, BRD2, PROSER2, PSMC6, TSPAN15, FASTKD4, CYRIB, NRG3,
PPP4R3A, ERN1, EPHA7, MAPK9, HACD2, SUSD1, TMOD3, HIF1A, PIP4K2B, RDX, DDX42, CSNK2A2, MSL2, EPN2, GLG1, ANXA4, EEF1A2, UBE2D3, RBM39, JPT1, RPN2, SIPA1L1, ATG5, IGFBP4, SACK1B,
NR3C1, PIR, COG5, DNAJC1, TUBD1, ATP8B1, GPHN, PPP6R3, ASPM, UNKL, FANCI, PCED1B, ALCAM, MRPL13, DCAF7, RPS4X, RBM47, BCAR3, ZBTB35, WNK1, LRSAM1, DIP2C, CD47, CFAP44, MYO6,
RNF181, RMND1, SF1, TUFM, EHMT1, TPRN, RAD9A, RAB7A, YTHDF2, NUP214, RAPGEF1, DEPDC1B, DPEP2, ABCC5, RAD51B, CMC2, DLG1, HERC2, DHRS7B, UGP2, PMEPA1, RREB1, NEMF, APOLD1, CDH18,
UPF2, SCARB1, ASH1L, MAML3, ELOF1, ADAM10, CAMKMT, KLHL36, INF2, POLDIP3, ACAP2, CDK13, TUBB, CAPRIN1, DDX6, IDI1, SPTAN1, SLC35B1, SLC25A29, RPLP1, CTTN, VIRMA, RPL32, LARP1B, STX16,
MEIS2, RLF, NFIB, ZNF804B, KSR2, ZMYM4, MBTD1, ITCH, LPP, MBD5, AFF1, COPB1, KLHDC10, UBB, TCF25, PPP2R5C, PIK3CB, RPS8, WWOX, ARRB1, TPD52, RPL11, KIF20B, GPATCH8, MYO16,
OFD1, MED13L, PTPN1, FANCA, S100A10, ECT2, RTN4, USP32, COPE, TEX2, GAPDH, ESRP1, CDK14, ATF7IP, RHPN2, MRPS25, SPOP, INO80, GLCCI1, SNX27, CCNI, PCDHB16, ARHGEF12, PTEN, HNRNPAB,
CYBA, WAPL, TPD52L2, FANCD2, LIN52, TBCD, SPINT1, TRIO, ERBB4, GNAQ, FAM168A, PTPRG, MVD, ABCA5, TOMM70, LNX1, CENPP, SRGAP1, EYA3, SPTBN1, ZNF292, MMADHC, PBX3, MED13, CKAP5,
NCK1, PFN1, MDN1, RPS6KB1, ZC3H18, GRB2, ATL3, PRRC2B, GSK3B, TTC17, ANKRD17, DHX15, INPP4B, FOXK2, ZHX3, LRIG1, SLC25A37, THSD4, KPNB1, ARL8B, CRK, IARS1, PKP4, TNPO2, EIF3K,
LLGL2, PRKCA, FOXP1, FRMD5, KIAA1671, PARP1, CCSER1, ZCCHC7, HIBCH, PTGES2, CDYL, CADPS2, RTN4RL1, MYO9B, SECISBP2L, CLASP2, MON2, PEDS1, HDLBP, TANC2, ATP5F1C, HACE1, LRR1, GEN1, IRS1,
MTG2, RBBP4, GTF3C1, ZSWIM6, SVIL, TMCC1, AREG, NUP58, PMPCA, MED27, TAOK3, PSEN1, NUP107, LCORL, KRT18, DENND1A, NQO1, SMYD4, PKN2, TATDN1, BAG3, NF2, ESR1, SUMF2, FAM120B,
NSD2, PRLR, POM121C, MTCH2, BCAS3, FNBP1L, AAK1, DTNA, TRPS1, GMCL1, ARIH1, CLINT1, GAS2L3, ITSN2, STK24, ASXL1, YWHAE, ABCC1, GFOD1, ZNF44, RAB11FIP3, UBTD2, HS3ST3A1, SLC3A2, PPP2R5E,
TRIM37, RFX3, FARS2, NF1, SRPK2, ATG7, INTS6, MKI67, XRCC4, UQCR11, SRPK1, GTF2IRD1, SCLT1, WDR45, EPRS1, WDFY2, NPLOC4, TRIP4, TEX14, TUBA1B, HNRNPH3, SMG5, LCOR, TNS3, H2AJ,
UBE2R2, DDB1, ARFGEF3, TBK1, H2AC6, DHDDS, PRKD2, CDC27, PTPN13, COMMD1, PCF11, BMAL2, NR6A1, EPS15L1, LURAP1L, CDKAL1, PSMC2, CMIP, PRKCE, SLC25A2, ZNF638, RSRC1, PPP4R3B, RAI1, GRHL2,
YLPM1, IGFBP5, SEC31A, CRYBG1, SQSTM1, HECW2, SCCPDH, FLNB, ENAH, SRRM2, TRAPPC9, KPNA2, DNMBP, P4HB, HELZ2, RHOBTB3, SRBD1, DIS3L, MLPH, RPTOR, BCL9L, CAB39, GTF2I, BRCA1, RAP1A
